Organism: Mus musculus (genes given as human orthologs)
Source: Harmonizome dataset RummaGEO Gene Perturbation Signatures
Set type: gene perturbation
Association: gene-gene perturbation associations by differential expression of genes across RNA-seq samples from NCBI GEO
Measurement: gene expression by RNA-seq

Increased expression (278):
ABAT, ACADSB, ADCY8, AFF2, AGGF1, AGR3, ALK, ANAPC4, ANKFN1, ANKRD34B, APLP2, ARAF, ARHGEF26, ARPP19, B3GALNT1, BLCAP, BNIP3, BPGM, BRWD1, C6orf141, C9orf72, CA14, CACNA2D2, CACNG2, CACNG5,
CACNG6, CALB2, CBLN2, CBLN4, CCDC141, CD200, CD44, CDC42EP3, CDC50A, CDH2, CDH20, CDH22, CDKN1A, CELF4, CHD5, CHODL, CLEC12A, CNTNAP4, COL6A3, CPNE4, CRACR2A, CRHBP, CRTAC1, CSGALNACT1, CUL4B,
CYGB, DAB1, DACH2, DCAF5, DCC, DDB2, DGKE, DISP2, DLGAP1, DLK1, DMD, DNAJC6, DNER, DPF3, DPP10, EDIL3, EFNB3, EFR3A, ELAVL2, ELMO1, EPB41L4B, EPHA3, ERLN, EXPH5, EXTL1,
FABP3, FAIM2, FAM169A, FAM20A, FAM240B, FBXO3, FLI1, FOXI3, FRS2, FSTL4, FSTL5, FXYD6, G2E3, GAD2, GALNT14, GARNL3, GFRA2, GHSR, GNPNAT1, GPM6A, GPR153, GPR156, GRIA1, GRIA4, GRIK1,
GRM1, HAP1, HECTD2, HIPK2, HOOK1, HOPX, HRK, HTR1A, HTR7, ID2, IFIH1, IGSF21, INPP1, INPP4B, KCNIP1, KCNV1, KCTD16, KIT, KRT17, KRT73, KSR2, LHB, LHX6, LIN7C, LMO1,
LMO3, LRRN1, LSAMP, LY6H, LYPD6, MAB21L1, MAPK4, MARCHF1, MARCHF4, MBP, MCC, MEST, MICAL2, MINAR2, MKRN3, MOXD1, MPDZ, MPPED2, NABP1, NAP1L3, NAP1L5, NDN, NEGR1, NELL1, NFIB,
NFIX, NKAIN3, NKX2-1, NOS1, NOVA1, NPNT, NPPC, NPY, NPY2R, NRCAM, NRIP3, NRP1, NRSN1, NSF, NT5DC3, NTNG1, NTNG2, NWD2, NXPH1, OLFM3, PAK3, PARM1, PAX6, PCDH11X, PCDH18,
PCP4, PDE1A, PDGFA, PDZRN4, PHYHIPL, PID1, PIGN, PITPNM3, PKIA, PLAGL1, PNPT1, PODN, PPM1E, PPM1L, PPP1CB, PRCD, PRKCB, PRMT8, PRNP, PRR13, PTH2R, PTPRK, PTPRT, PWWP2A, PXYLP1,
RALYL, RB1, RBFOX3, RBM45, RIPOR2, RIT2, RORC, RPH3A, RTL4, RTL5, SARAF, SEZ6L2, SHISAL1, SIAH3, SLA, SLC35B4, SLC39A6, SLC4A8, SLC6A1, SLITRK4, SLTM, SMARCD2, SNX32, SOCS2, SORCS1,
SOX6, SPOCK1, SPSB4, SRGAP2, SST, SSTR2, ST8SIA4, STAC, STXBP6, SV2C, SYT1, SYT13, SYT14, SYT6, TACR1, TAFA2, TBC1D30, TCEAL1, TCEAL5, TCHH, TECTA, TENT5A, TESC, TGFBR1, THSD7B,
TMEM130, TMEM196, TMEM215, TMUB1, TMX4, TOGARAM2, TRAK2, TRHDE, TRIB2, TRPC5, TSC22D1, TSPYL4, TTC16, TUB, TWSG1, UBE2J1, UNC5D, VAT1L, VAV3, VSNL1, VSTM2B, WDR6, WFDC2, WIF1, WNT11,
ZBTB11, ZDBF2, ZMIZ1

Decreased expression (107):
MYC, SKAP2, PDE7B, MAPK10, CHRM1, CDH15, S100A16, MICU1, SMAD3, SLC10A4, PPM1J, KCNE5, IGSF3, NFS1, SLN, CPLX1, CRIP2, ESPL1, MRPL40, PCDH9, LPCAT2, FIGNL1, ZNF740, RTN4RL1, PLEKHG2,
PDK4, RXRG, NUDT4, KLHL36, GNG7, NSMCE1, CRABP1, ADORA1, GRIK3, FSTL1, FOXP4, NGFR, WNT5A, RAMP1, POU3F1, CCND1, EFNB2, NEU2, TNR, SEMA3F, TSPAN9, MN1, ADORA2A, RBM24, PFN2,
LDHA, LMO4, NPC2, G0S2, COL17A1, P4HA3, PDE2A, OTOR, CXCL14, UHRF1, MFNG, S100A11, SMIM20, LDB2, CHEK2, SPC24, PROX1, BCL11B, ACOT9, PRKD3, SH3PXD2B, ENC1, VIM, EEF1A1, PLIN2,
RAPGEF5, MSRA, RBP1, RASSF2, MSN, RALY, CENPM, COL6A2, TMEM123, KNSTRN, TMEM44, GAS7, PIMREG, HNRNPAB, SALL1, P2RY1, AKNA, MAFB, CACNA1H, LRRIQ3, ARRDC4, FOLH1, MFSD8, PDE10A, RGS2,
TRAF1, KLF9, NGEF, RRM1, PLS3, DPYSL3, TDP1

Set: GSE103003_1_v_0_zeb2_mouse
gsh2 cre zeb2fl/wt strain cd1/swiss v svz age p2 ctrl vs gsh2 cre zeb2fl/ko strain cd1/swiss v svz age p2 ko (RummaGEO, )
Study: GSE103003
Link: https://rummageo.com/term-search?q=GSE103003
